BRD-A75301702_-666_VCAP_6.0_h_10.0_um
Homo sapiens, Harmonizome dataset LINCS L1000 CMAP Signatures of Differentially Expressed Genes for Small Molecules

Set type: small molecule perturbation
Association: gene-small molecule associations by differential expression of gene following small molecule perturbation
Measurement: gene expression by L1000 assay

Increased expression (54):
- 1060P11.3
- ABHD4 (abhydrolase domain containing 4, N-acyl phospholipase B)
- ACACA (acetyl-CoA carboxylase alpha)
- ACAT2 (acetyl-CoA acetyltransferase 2)
- ACLY (ATP citrate lyase)
- ACSL3 (acyl-CoA synthetase long chain family member 3)
- ALDOC (aldolase, fructose-bisphosphate C)
- ASNS (asparagine synthetase (glutamine-hydrolyzing))
- ATF3 (activating transcription factor 3)
- CYP51A1 (cytochrome P450 family 51 subfamily A member 1)
- DDIT4 (DNA damage inducible transcript 4)
- DHCR24 (24-dehydrocholesterol reductase)
- DHCR7 (7-dehydrocholesterol reductase)
- DNAJC6 (DnaJ heat shock protein family (Hsp40) member C6)
- EBP (EBP cholestenol delta-isomerase)
- ELOVL6 (ELOVL fatty acid elongase 6)
- ERG28 (ergosterol biosynthesis 28 homolog)
- FADS1 (fatty acid desaturase 1)
- FADS2 (fatty acid desaturase 2)
- FDFT1 (farnesyl-diphosphate farnesyltransferase 1)
- FDPS (farnesyl diphosphate synthase)
- FGB (fibrinogen beta chain)
- FGG (fibrinogen gamma chain)
- HERPUD1 (homocysteine inducible ER protein with ubiquitin like domain 1)
- HMGCR (3-hydroxy-3-methylglutaryl-CoA reductase)
- HMGCS1 (3-hydroxy-3-methylglutaryl-CoA synthase 1)
- HOOK2 (hook microtubule tethering protein 2)
- HSD17B7 (hydroxysteroid 17-beta dehydrogenase 7)
- HSPA1A (heat shock protein family A (Hsp70) member 1A)
- IDI1 (isopentenyl-diphosphate delta isomerase 1)
- INSIG1 (insulin induced gene 1)
- IRS2 (insulin receptor substrate 2)
- LDLR (low density lipoprotein receptor)
- LPIN1 (lipin 1)
- LSS (lanosterol synthase)
- MAPKAPK5 (MAPK activated protein kinase 5)
- ME1 (malic enzyme 1)
- MSMO1 (methylsterol monooxygenase 1)
- NRCAM (neuronal cell adhesion molecule)
- NSDHL (NAD(P) dependent 3-beta-hydroxysteroid dehydrogenase NSDHL)
- NTS (neurotensin)
- PGD (phosphogluconate dehydrogenase)
- RELB (RELB proto-oncogene, NF-kB subunit)
- SC5D (sterol-C5-desaturase)
- SCD (stearoyl-CoA desaturase)
- SLC2A6 (solute carrier family 2 member 6)
- SLC35F2 (solute carrier family 35 member F2)
- SNCA (synuclein alpha)
- SQLE (squalene epoxidase)
- SREBF1 (sterol regulatory element binding transcription factor 1)
- SREBF2 (sterol regulatory element binding transcription factor 2)
- TM7SF2 (transmembrane 7 superfamily member 2)
- TSC22D3 (TSC22 domain family member 3)
- ZBTB18 (zinc finger and BTB domain containing 18)

Decreased expression (24):
MMP9, HES1, SRGN, COL3A1, SELENBP1, CD8A, LGALS8, TDO2, CA2, A2M, G0S2, PLAAT4, RGCC, IDO1, MPO, ARMCX2, CST7, CLEC2B, PTHLH, HNMT, TSPAN12, GZMA, HLA-DPA1, TXN
